Organism: Homo sapiens
Source: Enrichr library LINCS L1000 Chem Pert
Set type: genes differentially expressed after treatment with a drug or compound
Resource: https://clue.io/

Up-regulated or higher (137):
FAM234B, PNLIPRP2, UBR7, MAP2K3, MAP2K2, PPP2R5D, FERMT2, ARIH1, CXCR5, PRUNE1, TXNRD1, DLD, MTMR7, ARHGAP12, IL12A, PCBD1, CCDC30, NCR1, KIF22, CRBN, RBPMS, OGFRL1, INF2, NBR1, CEP76,
SYT1, MTCL2, ABHD6, PPP1R14B, APMAP, ENPP1, RAD50, C1QA, DUSP11, DNMT1, MAB21L1, NR4A1, ACTL7A, TAF1A, MEIS3P1, HNRNPDL, TJAP1, CDC14B, OXCT1, TCTN1, MYCBP2, EI24, IPO7, AAGAB, ARG1,
CCND2, NPR1, EPOR, DECR2, KCNJ5, HOXC5, LGALS8, BCL7C, OSBPL7, VHL, ATP9A, ITGB5, MAN2B1, DMWD, CYP51A1, TBC1D1, BMP10, ITGA2, PSG3, KLHL9, MAP4K5, SEC63, IMPG1, PAX8, PRKG1,
SFRP1, COPZ1, H2BC4, BAG3, ATP6V0A1, SRCAP, CPD, INO80B, GABPB1, NCR3, CXCR4, RB1, PPM1H, NOX1, NPAS2, PTPN21, ZBTB24, PKLR, APOBEC3A, TAF6, CDK10, NEU2, MTHFD2, ORC1, GNRHR,
OSM, CPSF4, DDB1, APAF1, PRMT2IP, HLA-DRA, FRMPD4, ZCCHC24, CEP104, ECEL1, SLC14A2, B3GNT1, ITPR1, KLHDC8A, PRKX, INTS9, HAUS5, MT1G, TGFBR2, DYSF, MIS18A, POLR2I, ZWILCH, NFYA, IGHM,
PRPF18, ZNF407, PNP, KCNQ2, ITGA4, FMO5, PRNP, ALDH7A1, IQGAP1, YME1L1, HSPA4, MAPK1IP1L

Down-regulated or lower (78):
ADCY2, ADGRL2, AKTIP, ALDOA, AP1M2, ARHGAP15, ARHGAP32, ARHGAP33, ARHGAP35, ASAP3, ATF4, ATP2B1, ATXN3, ATXN7L1, AURKA, BHLHE40, BRAP, BTF3, CACNB1, CALM1, CASKIN2, CASP10, CBLB, CCL11, CD81,
CDKN1C, CENPM, CEP83, CIB2, CLEC7A, CLN3, COL8A1, CREBBP, DHRS2, DHRS9, DKC1, DPYD, EGR1, EHD1, EIF5A, EXO5, FAIM, FMO2, GADD45A, GCNT3, GLRX, GNG11, GPATCH8, GREM2, GRN,
H1-1, H4C4, HBB, HCN2, HHEX, HNRNPL, IGL, KDELR2, NFX1, NOL3, PPP1R17, PSMC6, PTGS1, RAB3A, RASGRF1, RETREG2, SIRT5, SMNDC1, SOX4, SPAG7, SPR, TBPL1, TMEM267, TNFRSF4, ZNF821,
ZNF83, ZNF862, ZNF91

Set: CPC004 HCC515 24H-skf 96365 hydrochloride-10.0
